Organism: Homo sapiens
Source: Enrichr library L1000 Kinase and GPCR Perturbations
Set type: genes differentially expressed after knockdown, knockout, mutation or overexpression of the named gene
Resource: https://clue.io/

Up-regulated or higher (300):
PCNX1, PRKN, CDKL2, IBA57, TACR1, PKD1, MBL1P, KNTC1, POU6F2, ITGB3, HIC1, KRIT1, NBR2, SLC27A2, FOXD2, LOC646934, TMEM8B, SMIM14, MLH3, PPP1R2C, HOXD9, ZNF224, SCAND2P, FCAR, ABCB9,
MTR, GLP1R, PHF3, SPINT3, RTCA, HOXA6, TUBGCP4, UBQLN3, LGALS13, LOC644450, BTN2A1, BMP3, KLHL29, HSPA1L, GABARAPL3, BTNL3, ZSCAN2, CCDC28B, OR1A1, DUX4L8, AFG2B, CACNA1G, EPHA5, FAM224A, DMC1,
SCAPER, HES2, CLOCK, TNPO3, HS3ST3B1, ZSCAN5A, TTLL3, GRK4, LOC100129648, VPS53, ANKLE2, SBNO1, LRRC23, TMC7, CATSPERZ, CASP5, NFATC2IP, TMEM39B, DYRK1A, BCL9, PRKCG, SOX18, CYLD, MYH15, TECPR2,
TRMT9B, RBMXL2, NYX, EGFR, SLC10A2, KCNV1, SLC1A6, TRIP11, HHLA2, VHL, IL12B, IRF2, RBM10, IGSF9B, TAS2R8, CCT8L2, RASA1, SIGLEC8, VEZT, AQR, RPS24, WDR25, KCNJ13, ZNF143, CRISP1,
EZH1, MTNR1A, TTTY2, PHF20L1, CCDC177, RBMY2FP, LARP7, IPO9, SAFB, NPY2R, LOC51145, TLE6, MKRN7P, GPR157, RBM26, CEP152, CBLB, IHH, NOP14-AS1, HESX1, GNAT1, PDGFB, MAP3K12, CEP135, TAX1BP1,
TAAR5, PHF24, H2BC11, PPP1R13B, PLA2G2E, ARAP2, SPRED2, TAOK2, DLGAP1, SDHD, RPS2P45, EXD3, EML3, ABCG4, WBP4, DYM, GRK1, VAMP4, EPS15L1, QRICH1, HERC2, TCP11, RPL35A, CHAF1B, CYLC2,
CYP2U1, ANKRD40CL, PIK3R4, LIMK1, TMEM156, TRMT1L, MAP4K1, CABP2, ANP32CP, LTF, FAM182B, GNAS, TAS2R13, MAPK13, FOXP3, RPGR, EYA3, PFDN4, FBXO22, CRYBB2P1, MAPK8IP3, GFM1, MLNR, CCDC144A, UCP3,
DTNB, PSMD2, TRAPPC10, LOC647070, KCND1, COL4A4, LOC100287483, ALPI, TNR, NFKB2, LUC7L, CACNA1E, USP49, OR1E1, MCF2, GRIK4, FBXO24, ATG3, REL, SSX3, CHRNA6, SLC4A5, S1PR2, SNTB2, PCDH11Y,
WNT10B, CAPN11, INPP5B, CREBBP, GUCY2C, BEAN1, MIF, PBRM1, ADAM20, PMS2P4, SOCS7, PDE6A, PBOV1, C14orf93, MTRF1, LUC7L2, PAPOLG, SLC24A1, LOC100093698, TSPY1, EXOC6B, FABP2, TEX13A, E4F1, TREH,
NR2E3, MPL, SMAD4, HOXA3, ATP8B3, TTLL5, GLI2, H4C2, SNPH, SYNJ2, LINC01587, ASIC3, EDA, YIPF4, GRM7, MAPK8, IFNW1, MC5R, E2F2, CDH8, OTUD7B, LRRC75B, RPA4, NEURL1, PAK1,
MEP1B, BTBD7, IGHA1, GPATCH1, ART4, ZC2HC1C, LRCH1, TSBP1, SPATA1, DPY19L1, SLC4A1AP, UBE3A, MRNIP, PPARD, VENTXP1, CRYZL1, DPY19L1P1, H4C13, TAS2R16, CABP1, CAMK4, GFRA2, SIRT4, ACSBG2, CMA1,
CRYBA4, RASSF8, BTN2A3P, MED14, MTRF1L, NKX6-1, SCTR, DKFZP434C153, COLQ, PRPS1L1, MAGIX, EMSY, NRDE2, B3GALT1, HOXA2, DDR1-DT, FAM182A, OR1A2, TSC2, PREX2, LOC100507164, GRIN2C, NPR2, ZBTB1, MEF2D

Down-regulated or lower (300):
FSTL4, RPS29, GOSR2, TBL1Y, CCT5, KCNC3, DDX28, HEMK1, PLCB2, LIMD1, MYEF2, DNAJA4, HGH1, ID2B, GRIP1, REXO4, CLDN17, DRG2, CLIC4, PRDM9, ADAMTS12, GSK3A, MDM2, TMEM161A, SLC25A30,
IL17RC, ARHGAP1, COX10, RPS12, DRD4, IDH3G, URB1, DRD2, RXRB, XIAP, B4GALT1, RPL37, LOC100506571, KIAA1654, SARDH, XPNPEP3, RPL9, ATF6B, CACNG1, HYDIN, XKR8, KRT38, UBE2D4, WRNIP1, RRP12,
KSR1, FLJ11710, CYP2F1, GPR45, ERAP2, PRRC1, DHX34, TUBGCP2, SLC66A3, DDX31, PRR34, TOX4, ADAMTS13, SLC29A3, ANTXR1, SLC9A2, DCAF11, RPS20, EDA2R, SURF2, ATXN7L1, MYF5, SNX6, PIN1P1, CHRNA4,
DLK2, COA7, SELL, CRACDL, IGHG1, RPLP1, APBB2, VIPR2, TIMCC, GRIP2, SLC25A20, HOXC6, KLK14, RPL7, RPL30, MORF4L2, GRPR, MCAT, RPS28, TOP3B, RANBP10, CYB561, ALX3, TMPRSS5, LPAR4,
WDTC1, MT4, ST8SIA2, TRGV5, F2RL3, RPS16, CD28, FRMD8, MAT2A, GRM8, E2F4, RPSA, ZNF205-AS1, SLC38A12, C1orf50, IGF2R, SLC25A17, OR7C2, LBX1, HMGXB3, BTRC, BET1L, RPS2, ZNF287, HNF1A,
USP22, DAP, CACNA2D1, GNL3LP1, NEU2, FAM120A, MBTPS2, RORC, ASIC4, HSD17B10, POLDIP3, GLRA1, AGRP, EPM2A, RFPL1, L2HGDH, AVPR1B, CCDC82, TPT1, RPL12, CACNG4, LINC00574, RPS6, FOXC2, FAM76A,
DUS2, GALR3, NEUROD4, RWDD2A, ELK4, GPR31, TTLL12, ATG13, MAN1B1, ORC5, GABRR2, KTN1, RPUSD2, SCLY, YY2, UBOX5, PRAMEF12, COL19A1, ZNF460, ATG10, DGKE, PRDM11, KLHL1, HIF1A, NRG1,
PRAMEF11, COPA, CLN6, PPIA, KCNJ14, NPY4R, APEX2, PRR5, IL17A, KRT84, POU4F2, RCAN3, OXA1L, R3HDM4, LAS1L, EPHA1, PDIA5, TIMM8A, HTR1A, H6PD, MVK, SCARB1, MTHFR, FLOT2, DCTD,
LOC400084, PAX1, PPY2P, ZNF480, SNTA1, PEX16, SZRD1, GMEB1, NDUFS6, XYLB, TGFBR1, H2AC15, NIPAL2, HLCS, USP46, TEX261, JAK3, ACOX1, TBC1D13, MC3R, DGKQ, DIAPH1, LMTK2, EXOC3, RBBP9,
DKC1, ZIC4, RPS3A, MTMR10, RPN1, GCAT, MTMR8, NDUFAF5, MICU1, MAL, FKBPL, NCR1, UBIAD1, TAFAZZIN, LPAL2, RPS23, DOK3, ANGEL1, PDPR, LY6G6E, MGC2889, MFAP3, CCKAR, ATAD3A, UPK3A,
NAT9, PCDHGA9, FLJ20712, DIO3, ARL2BP, SLC7A5, A4GNT, RECQL5, KRT36, ZNF771, PSG11, IDH1, SQSTM1, HRH2, PYCR3, MAML3, DTX2P1-UPK3BP1-PMS2P11, COPB2, MTNAP1, LOXL3, SCNN1G, PPP2R5E, KMT2D, SMIM2, PSKH1,
RPL15, TMEM94, SEC14L4, ARSF, KIR2DL4, SLC5A5, NLE1, WRAP53, GUCA1B, CCDC9, INO80D, SGCD, EVI5, OR7C1, EXD2, GIT1, ZNF614, MMACHC, SLC39A9, LILRA6, GUCY2F, GUCY2D, TMEM186, RPS4X, HDAC11

Set: FZD5 knockdown 96h HEPG2
